Organism: Homo sapiens
Source: Enrichr library LINCS L1000 Chem Pert
Set type: genes differentially expressed after treatment with a drug or compound
Resource: https://clue.io/

Up-regulated or higher (173):
AASS, ABR, ADCYAP1, ADH5, ADRA1A, AGRN, AK2, AMDHD2, ANKRA2, ANKRD26, AP2S1, APBA1, APEH, AQP1, ARHGAP19, ARHGAP22, ARHGEF18, ARID1A, ARID5B, ARIH1, ARSD, ASGR1, ASRGL1, ATF1, ATP2B1,
ATP6V0A1, AURKA, BAHCC1, BMP10, BRD3OS, BTF3P11, C1orf35, CAPRIN1, CARMIL1, CASKIN2, CASP1, CAT, CCDC92, CCKAR, CCL25, CDC20, CFH, CGGBP1, CHEK1, CLDN15, CLDN7, CLEC16A, CMAS, CMPK1, COCH,
COL11A1, COPS7B, COPS8, COPZ1, CPN2, CPNE3, CRBN, CREB1, CYP2R1, CYP51A1, DCAF11, DDX28, DKFZP434A062, DLEC1, DMWD, DNMT3L, DPT, DTL, DUSP5, EDEM3, EI24, ENTREP3, EPOR, ERAP1, ERBB3,
ERG, ESR1, ETF1, EXOSC4, FAM131B, FBXL12, FBXO9, FERMT2, FGFR4, GNPAT, GRIK1, GUF1, GYS1, HACL2, HNRNPH3, HOMER2, HSPG2, HTR5A, HUNK, HUS1, IFNGR1, IFT122, IGFBP1, IL16, IL17RC,
IL27RA, INHBE, INPP5B, ITCH, ITGB3, ITPR1, JPT2, KAZALD1, KCNJ12, KCNK5, KCNMA1, KIAA0894, KIF18B, KIF1B, LDAH, LETM1, LOC145678, LOXL2, LSM14A, MAP2K2, MARS1, MEIS3P1, MPC2, MTMR7, NBR1,
NCR3, NEU2, NIPSNAP1, NOX4, NPBWR2, NR0B1, NR0B2, NR2F6, NR3C1, NR4A3, NRG1, NRP2, NRXN3, NTRK2, P2RY2, PATJ, PAX8, PKP3, PLEKHH3, PLSCR2, PMP22, PMPCA, POU3F2, PPP1CA, PPP2R5D,
PRDM5, PRNP, PROM1, RAD50, RARB, REEP5, RTN3, SLC14A2, SLC29A1, SMC1A, SYNRG, SYTL2, TBC1D1, TCP11L1, TDRD3, TGFBR2, TMEM106C, TNK2, TUBB6, UBE2C, WASHC3, WFDC8, XPNPEP2

Down-regulated or lower (78):
- APBB2 (amyloid beta precursor protein binding family B member 2)
- DNAJB1 (DnaJ heat shock protein family (Hsp40) member B1)
- FXR2 (FMR1 autosomal homolog 2)
- FAS (Fas cell surface death receptor)
- CALR (calreticulin)
- CAMK2A (calcium/calmodulin dependent protein kinase II alpha)
- DOT1L (DOT1 like histone lysine methyltransferase)
- ERN1 (endoplasmic reticulum to nucleus signaling 1)
- ANK3 (ankyrin 3)
- GATA3 (GATA binding protein 3)
- FGFR1 (fibroblast growth factor receptor 1)
- CPNE1 (copine 1)
- RBMS1 (RNA binding motif single stranded interacting protein 1)
- GALR3 (galanin receptor 3)
- ZNHIT2 (zinc finger HIT-type containing 2)
- GPX1 (glutathione peroxidase 1)
- LOC100499177
- QTGAL (queuosine-tRNA galactosyltransferase)
- ZNF451 (zinc finger protein 451)
- ACTB (actin beta)
- SMNDC1 (survival motor neuron domain containing 1)
- CLN8 (CLN8 transmembrane ER and ERGIC protein)
- C9 (complement C9)
- CYP1A1 (cytochrome P450 family 1 subfamily A member 1)
- PTK2 (protein tyrosine kinase 2)
- DAXX (death domain associated protein)
- NUP62 (nucleoporin 62)
- DHRS7 (dehydrogenase/reductase 7)
- ZSCAN12 (zinc finger and SCAN domain containing 12)
- EFCAB14 (EF-hand calcium binding domain 14)
- EML3 (EMAP like 3)
- ZZEF1 (zinc finger ZZ-type and EF-hand domain containing 1)
- ARFRP1 (ARF related protein 1)
- SKIC2 (SKI2 subunit of superkiller complex)
- CCNA1 (cyclin A1)
- DHDDS (dehydrodolichyl diphosphate synthase subunit)
- ICMT (isoprenylcysteine carboxyl methyltransferase)
- CD68 (CD68 molecule)
- ASGR2 (asialoglycoprotein receptor 2)
- ATP5MJ (ATP synthase membrane subunit j)
- SMARCC1 (SWI/SNF related BAF chromatin remodeling complex subunit C1)
- CHIC2 (cysteine rich hydrophobic domain 2)
- ASS1 (argininosuccinate synthase 1)
- ZNF862 (zinc finger protein 862)
- OXCT1 (3-oxoacid CoA-transferase 1)
- NELFB (negative elongation factor complex member B)
- CSPG5 (chondroitin sulfate proteoglycan 5)
- ATP11B (ATPase phospholipid transporting 11B (putative))
- CNOT1 (CCR4-NOT transcription complex subunit 1)
- IPO13 (importin 13)
- CENPC (centromere protein C)
- FN1 (fibronectin 1)
- AP3D1 (adaptor related protein complex 3 subunit delta 1)
- COBLL1 (cordon-bleu WH2 repeat protein like 1)
- ZNF783 (zinc finger protein 783)
- ZSCAN16 (zinc finger and SCAN domain containing 16)
- FBN1 (fibrillin 1)
- COG7 (component of oligomeric golgi complex 7)
- CNTNAP1 (contactin associated protein 1)
- GABRR2 (gamma-aminobutyric acid type A receptor subunit rho2)
- COL1A1 (collagen type I alpha 1 chain)
- CHPT1 (choline phosphotransferase 1)
- ADCY2 (adenylate cyclase 2)
- NISCH (nischarin)
- PLPP1 (phospholipid phosphatase 1)
- SCAND1 (SCAN domain containing 1)
- EIF3M (eukaryotic translation initiation factor 3 subunit M)
- ICAM3 (intercellular adhesion molecule 3)
- SPDEF (SAM pointed domain containing ETS transcription factor)
- UBE3B (ubiquitin protein ligase E3B)
- EGR1 (early growth response 1)
- ATXN7L1 (ataxin 7 like 1)
- CNTFR (ciliary neurotrophic factor receptor)
- ZNHIT6 (zinc finger HIT-type containing 6)
- ZYX (zyxin)
- BMP1 (bone morphogenetic protein 1)
- C2 (complement C2)
- MBNL1 (muscleblind like splicing regulator 1)

Gene list: CPC006 PL21 6H-bjm-ctd2-9-10.0
